# CRCGN008_HEPG2_24H:F16

Organism: Homo sapiens
Source: Harmonizome dataset Carcinogenome Chemical Perturbation Carcinogenicity Signatures
Set type: small molecule perturbation
Association: gene-small molecule perturbation associations by differential expression of gene following small molecule perturbation
Measurement: gene expression by L1000 assay

dehydroisoandosterone 5.0 um perturbation at 24 h in HEPG2 (Carcinogenome)

Increased expression (29):
- IKBKE (inhibitor of nuclear factor kappa B kinase subunit epsilon)
- ABCC5 (ATP binding cassette subfamily C member 5)
- ANO1 (anoctamin 1)
- CARMIL1 (capping protein regulator and myosin 1 linker 1)
- SLC27A3 (solute carrier family 27 member 3)
- PRR15L (proline rich 15 like)
- EGF (epidermal growth factor)
- GSTZ1 (glutathione S-transferase zeta 1)
- PPARG (peroxisome proliferator activated receptor gamma)
- SNAP25 (synaptosome associated protein 25)
- DCUN1D4 (defective in cullin neddylation 1 domain containing 4)
- GPER1 (G protein-coupled estrogen receptor 1)
- MMP1 (matrix metallopeptidase 1)
- ZNF589 (zinc finger protein 589)
- WDR7 (WD repeat domain 7)
- SRC (SRC proto-oncogene, non-receptor tyrosine kinase)
- TRIM13 (tripartite motif containing 13)
- EPHA3 (EPH receptor A3)
- NEUROD6 (neuronal differentiation 6)
- YTHDF1 (YTH N6-methyladenosine RNA binding protein F1)
- ZNF514 (zinc finger protein 514)
- POLR2K (RNA polymerase II, I and III subunit K)
- CHN1 (chimerin 1)
- GNA15 (G protein subunit alpha 15)
- NHLRC2 (NHL repeat containing 2)
- CLEC1A (C-type lectin domain family 1 member A)
- NPDC1 (neural proliferation, differentiation and control 1)
- NOSIP (nitric oxide synthase interacting protein)
- GSTCD (glutathione S-transferase C-terminal domain containing)

Decreased expression (30):
- SLC35F2 (solute carrier family 35 member F2)
- DNTTIP2 (deoxynucleotidyltransferase terminal interacting protein 2)
- ZNF586 (zinc finger protein 586)
- CD320 (CD320 molecule)
- CCNB2 (cyclin B2)
- LDHD (lactate dehydrogenase D)
- CAB39 (calcium binding protein 39)
- CLTB (clathrin light chain B)
- RFC2 (replication factor C subunit 2)
- DMAC2L (distal membrane arm assembly component 2 like)
- CCP110 (centriolar coiled-coil protein 110)
- OXA1L (OXA1L mitochondrial inner membrane insertase)
- KLK5 (kallikrein related peptidase 5)
- CCNB1 (cyclin B1)
- ZNF134 (zinc finger protein 134)
- SELENOF (selenoprotein F)
- ATP6V0B (ATPase H+ transporting V0 subunit b)
- ACAA1 (acetyl-CoA acyltransferase 1)
- KLK8 (kallikrein related peptidase 8)
- WASHC4 (WASH complex subunit 4)
- HAPSTR1 (HUWE1 associated protein modifying stress responses)
- TNFRSF12A (TNF receptor superfamily member 12A)
- ZSCAN2 (zinc finger and SCAN domain containing 2)
- CACNA1B (calcium voltage-gated channel subunit alpha1 B)
- VRTN (vertebrae development associated)
- CHRNE (cholinergic receptor nicotinic epsilon subunit)
- GNL2 (G protein nucleolar 2)
- ZNF671 (zinc finger protein 671)
- GAB2 (GRB2 associated binding protein 2)
- UIMC1 (ubiquitin interaction motif containing 1)
